Compound: betamethasone
Species: Homo sapiens
Database: DSigDB
Evidence: expression signature from Connectivity Map microarrays

Up in HL60 cells (11):
- ACSL1 (acyl-CoA synthetase long chain family member 1)
- AREG (amphiregulin)
- FKBP5 (FKBP prolyl isomerase 5)
- FLT3 (fms related receptor tyrosine kinase 3)
- IL1R2 (interleukin 1 receptor type 2)
- IRAK3 (interleukin 1 receptor associated kinase 3)
- SAMSN1 (SAM domain, SH3 domain and nuclear localization signals 1)
- SDC2 (syndecan 2)
- TMT1A (thiol methyltransferase 1A)
- TSC22D3 (TSC22 domain family member 3)
- ZBTB16 (zinc finger and BTB domain containing 16)

Down in MCF7 cells (1):
- DMP1 (dentin matrix acidic phosphoprotein 1)

Up in PC3 cells (16):
DUSP1, EFNB2, EML4, FKBP5, GLUL, HSD17B2, IRS2, KRT6A, MT1F, MT1HL1, MT1X, NAV2, NNMT, SCNN1A, SNAI2, THBS1
